Organism: Homo sapiens
Source: Harmonizome dataset GEO Signatures of Differentially Expressed Genes for Viral Infections
Set type: virus perturbation
Association: gene-virus associations by differential expression of gene following viral infection
Measurement: gene expression by microarray

Increased expression (318):
DYNLRB1, SRD5A3, PDCL3, AOAH, PIGX, DNAJC17, ARHGAP26, CCDC80, RAB7A, ARPC3, TBC1D25, BCL2L2, GBA1, ATP6V1F, ACAA1, PEX12, ALDOA, CREB3, FBXL14, RNH1, LAMB3, VIPAS39, RIPK1, MAF, RNF24,
PLPP2, GOLGB1, CHMP4B, ACOT7, DYNLT4, MSR1, RPAP1, THPO, NPC2, P2RY12, NSUN3, ECHDC2, TRMT61A, ZNF385B, HOXB1, AP4S1, ZNF142, SUMF1, RNF115, GPR63, TPM3, BRK1, VPS33B, NECAB3, SENP6,
P2RY14, BACC1, TMPRSS11D, PHF19, SLC39A9, ACSF3, ARPC5, MED17, TPST1, TXNL4B, SLC16A12, LMF1, CISD3, CHERP, TBKBP1, TEPSIN, EML3, C3AR1, AHNAK2, TSACC, DYNLT1, VTI1B, NDUFAF8, RBMX, PIGB,
STK33, RSAD1, TAF10, PHF20, MAEA, CRYBA2, PIGK, POLR3D, NAXE, AOPEP, A4GNT, EBPL, MFSD1, SCG2, CMC1, ZNF575, CDS2, EIF4E2, CHRD, MMAB, SNAI3, NAT8B, SURF1, HDDC3, PRPS1L1,
C10orf120, TRAPPC2L, CHST2, SLC29A2, PEPD, PLPP6, PADI3, LIMK1, ZDHHC1, ZNF787, MUL1, SLC26A3, GJB5, MVP, TLCD3A, PKD2, NFKBIL1, ZNF593, TCTN3, CDC37, LEP, KCNAB1, NRG2, KANK3, CASP7,
MFN2, DEDD, MOSPD2, TRDMT1, ST6GALNAC4, OSGEP, SLC5A11, SLC25A4, ARPC4, ATXN1L, ANKRD46, ADPRH, CNNM4, S100A13, SLC31A2, IL15RA, VPS53, KCTD10, FAT4, CCDC28B, STARD6, FASN, STX3, TAPBPL, ZBTB25,
KLK4, PRR16, SENP3, CYGB, SEC22A, PRDX1, GLMP, ATP1A1, SLC10A3, ITGB1BP1, RNF170, SLC36A1, GPX7, LMTK1, HSD17B12, CDS1, CAND2, SERHL2, OTP, RAP2B, MCUB, STARD8, SPACA9, TMED6, MAMDC4,
C19orf47, NTF3, TMEM164, TACR2, NNAT, CREB5, CFAP53, SIRT2, MTAP, ZNF280C, SUGP1, ATP6V1B2, UTP14A, TTC38, FTMT, RPS12, GK5, CDC42SE1, MITF, SLC38A12, FAM131C, CYP7B1, NUBP1, IPO4, PHACTR3,
MCTS1, HPSE, CRELD1, CD300C, SMAD5, RNF6, SEM1, WASHC5, RENBP, ANKRD40, BLOC1S3, AGBL5, PDIA3, NME2, PRSS58, RD3, RBM42, KHDRBS1, SOST, EDF1, ZNF365, TBC1D20, ATF7IP2, PPHLN1, MBNL2,
MIEN1, TIGAR, SMYD5, PYGO2, FOLR2, AP3S2, LGALS3BP, CAB39L, CYP2J2, ENTPD1, ASAH1, ABCB11, ARL14EP, SSTR5, ZNF606, TM9SF4, ZNF235, EXOC1, CSTB, HAGHL, TTI2, EHD4, RUNDC1, CTU1, HIP1,
G3BP1, LSM11, MAPK15, SHOX2, B3GALT4, KHDC3L, RPS6KB1, TRAFD1, CAPSL, ANAPC2, BTNL2, PTH2R, LARGE2, CYB5B, FAF2, ELMO2, ENO1, CNOT12, GALR2, MGAT1, PDE10A, GAPDH, TTC17, SLC35D4, HES5,
SPON1, SEPTIN11, OSTM1, PSTK, FGF6, TRIP4, ATP6V1C1, STRN, MON1A, AKTIP, EXOC2, ZFYVE9, TAX1BP3, VAPB, DENND10, COMMD10, NOSIP, POLR1H, NMNAT1, COMMD2, RASSF1, NINJ2, PCCA, SLC2A2, KPNA7,
MCM9, ABHD13, TMEM100, SGTB, MAPRE3, TMEM167A, HOXA11, RPS10, OCRL, ERCC3, CCDC12, CDK2AP2, ST6GALNAC5, STK39, VGLL2, RALGAPA2, GNPTAB, AP1G1

Decreased expression (308):
PITPNM3, NLGN2, SCN8A, SLC5A1, TRIM72, TTC39A, LRRC18, CLMN, RSPO4, USH1C, FBXL7, SOX12, GDAP1, C3orf62, CELA3B, HYAL4, RSPO3, SGCG, LINGO1, MYH14, CRPPA, PRR18, LRRC17, SAXO2, VTCN1,
CAST, EPHA7, GASK1B, PCSK2, RIPK4, MARK1, SGIP1, SCAMP5, MYH1, EFNA3, CSMD3, HTR2B, HOXA3, SLC46A2, NRCAM, LPCAT1, UPK1B, CFAP107, FBLN7, CHL1, WWC1, C10orf90, SLC18A3, KCND2, RASGRF1,
SLC2A10, SMARCA5, EGFR, RIPOR1, SPINK4, TMEM270, PLK5, PFKFB2, MUC5B, PNPLA8, AMIGO1, HNF1B, ONECUT1, B3GALT5, CRAMP1, GRM7, RGS6, HPGD, ART3, APOC4, ARID2, SNTG1, RPS27A, EXD1, ZBTB44,
SLC26A1, EDIL3, OXTR, CDH10, HAS1, LGI3, ZYG11A, TMEM116, NCS1, NFIB, CPVL, CXCL2, RNF17, PNCK, SLC26A7, ESPN, EEF1A1, CPLX1, NTRK3, TMEM207, CX3CL1, AKAP4, RPS29, SLC13A2, NR2F2,
SOX7, MGAT3, ZNF205, KIAA0408, GHRHR, DNALI1, BDNF, CRYGS, SLITRK6, CCBE1, TLK1, DGKI, HIF3A, LHX9, NMUR1, STXBP6, SLC32A1, SLC5A7, RIMS1, CYP17A1, VEGFD, SEL1L3, PGR, TACR1, KYAT1,
SERPIND1, PER3, DNAAF1, SPEG, TRPC3, ACVR1C, ATP8B3, ACADM, ADAM22, ITGB6, RGS5, DEMA1, GRIN2B, PDE1C, LRAT, TPPP, H2AC25, OR4C3, MID1, SPRY4, LEPR, COX4I2, CACNG5, TRIM71, MECOM,
OR51E2, AQP4, RPS28, MORC4, KCNK10, ADAM28, KLHL13, TRIML1, DDAH1, CHSY3, LCN9, ALPG, CADM1, DNAAF5, GJA5, NECAB1, CHST9, CA14, TPRG1, GALNT13, CABP2, CHRM4, TFAP2A, DLG2, CADM2,
TRPM3, TMOD2, LYZL4, SLC10A1, SIX4, TRIM23, KRT76, SLIT1, LNX1, LMBR1, EFNB2, PLCH2, ABCA4, RAB17, SV2B, RBM24, GPC6, IGDCC4, GAST, EGFL6, CPEB1, ATF4, PLXNB3, ILDR2, TNFRSF10A,
NXNL2, LRRTM3, CDHR3, UBP1, CLEC16A, STMN2, ELAPOR1, RPLP0, LALBA, OAZ1, SHISA6, GABRG3, USP7, TGFA, MAPK8IP2, CACNB1, IBSP, LRATD1, MASP2, GDPD2, LYPD6, KCNH3, RHAG, OCLN, PIGQ,
FOXF2, IFNA4, SHISAL2B, RNF32, CNTROB, CES5A, DGKB, VWA3A, TC2N, SLC4A4, YBX2, SCGB3A2, KEL, SERPINB12, LHCGR, FMN1, CNGB3, PSEN2, ENTREP1, NTM, LYZL1, IGF2, SLC38A4, PLA2G2D, C11orf52,
NEK3, NUDT11, FGF20, UBE2D4, HKDC1, RPTN, GPRC5D, SHE, LSM12, TANC2, KRT4, HLF, MORN5, RBFOX2, C1QTNF7, APOL2, BTNL9, KRTAP15-1, ATP1B4, KY, CD81, FXYD1, DCLK3, LRRC2, SLC13A3,
BAHCC1, PRKAA2, HYAL3, USP9X, LAMC2, UGT2B28, AIF1L, CEP350, OR2AG2, MYCT1, SYF2, SIM2, BACE2, SPESP1, ROCK1, PRELID3A, DNAJB4, EVX1, HMX3, DSG2, TDO2, SH3RF3, C1QTNF1, SLC1A3, CD47,
HBG2, NEURL1, CKM, AKIRIN2, OAZ3, SERPINB4, TPT1, LRCH4

Gene set: Ebolavirus(EBOV)_7day_Splenocytes_19683682_GSE17509
Study: GSE17509
Link: http://www.ncbi.nlm.nih.gov/geo/query/acc.cgi?acc=GSE17509
